Organism: Homo sapiens
Source: Harmonizome dataset Carcinogenome Chemical Perturbation Carcinogenicity Signatures
Set type: small molecule perturbation
Association: gene-small molecule perturbation associations by differential expression of gene following small molecule perturbation
Measurement: gene expression by L1000 assay

Increased expression (601):
CDPF1, FHL2, H2BC21, DDB2, SESN1, MAMLD1, TMEM94, FDXR, PIGT, RBM15B, KIF5C, H2BC12, PHF21A, GPKOW, PNKP, VPS37C, GDI1, DLK1, LRPAP1, TERF2IP, VPS39, ANKRA2, INTS3, RTL8C, RGL2,
CACNA1D, SLC50A1, CD83, DNAJB2, ACTR1B, WIF1, DCUN1D2, WDR13, LSP1, GORASP1, GNG5, EFHC1, TCEAL4, CRELD1, DENND4B, KIF13B, LRRC32, TSPYL2, P4HTM, NAXD, SARAF, PRKRIP1, TSPAN12, HADHB, H2AC19,
GABARAPL2, ANKH, SLC1A4, DDX27, WDR19, AP1G2, RTL8A, PLXNB2, VPS8, HECTD3, TOGARAM1, IL2RA, FTSJ3, IL10RA, ARHGAP25, DOK1, TXNL4B, DYNLT1, MTCH1, CUL7, VPS16, H2AC6, PRAME, FIG4, ZNF821,
PTGIR, GSTA3, COL15A1, ATG4B, ATF3, SNED1, H1-2, SHFL, CSRNP2, IP6K2, MMP2, CD86, TBX19, GALT, TRIB1, PDIA5, UBE2Q1, GABARAP, WDR25, KLHDC2, SPSB1, CDKL3, RTF2, IL24, PPP2R2D,
NGRN, CD80, LOC124900388, SSH3, SERTAD3, NDUFB4, COL3A1, ST6GALNAC2, ABTB2, CHST5, NFS1, NOL3, MTM1, SMUG1, GRN, ZBTB22, TMEM59, CYTH2, IER5, PPT1, PRR16, AEN, PLCB3, PSME3IP1, CTSK,
ACVR2A, KATNIP, TRAFD1, HSPB3, IST1, CREM, AMPD2, NR4A2, NAGK, ANO2, LYPLA2, SHC2, CYP39A1, ECH1, IL4R, IRF7, BICRA, ANKS1A, GBP2, EGR3, NHLH1, CDH12, IGFBP2, RANBP10, CRLF2,
DHX38, JCAD, LUM, MLYCD, ZNF331, DALRD3, SPON1, PPP1R9A, PSMD4, LIN37, MYLIP, OSBPL2, ACADVL, CACNG2, AGAP4, PLAG1, SQSTM1, GAK, NCSTN, TSGA10, PLEK, DUSP6, POLD4, INPPL1, ZNF79,
ZCWPW1, ACOT8, NIT1, TMOD1, OR10H1, SUSD4, HUNK, MYH4, JAM3, MAGEA9B, PRX, PEX16, IRF9, MBD1, GCC1, WRNIP1, FHIP2B, COLEC10, TNFRSF4, CHMP2A, SLC9A5, NPTX2, MADD, MLLT3, CCDC92,
METTL25B, TCIM, CRHBP, OR10H3, KMO, GPR153, SRPK3, ZC3H12A, PLA2G7, CCN6, ZNF514, CANT1, TMCC2, FLVCR2, ZKSCAN3, KIF3B, HLA-DRB1, MYRIP, CAMTA2, AGO1, ZFHX3, ARRB2, WASHC5, UNC5B, TRADD,
DRP2, PRSS23, STXBP2, PDE6A, NCR3, AHR, DZANK1, MAP3K7CL, ATP6V0D1, ELMO2, ATP5F1E, FILIP1L, CHD9NB, DKK3, GPR15, IL6, TMEM134, B4GALT7, ZNF350, GJB1, EOLA1, BLCAP, POLL, NDST2, PLA2G4C,
PELI1, FABP6, TFEC, CLEC2D, SPI1, NXPE4, H2BC5, UPK1A, PLK3, TCEAL2, HERC2, SAYSD1, IL10, STON1, ACTR5, DDO, LIF, DAGLA, DIABLO, SARM1, SPSB3, PAOX, HLA-DPA1, SCN4A, CLTCL1,
COLQ, ACP5, MAGEC1, TIMM17B, GTF2B, LZTR1, CYP21A2, H2AC7, CYB5R2, S100A1, RHBDF1, VPS11, RBCK1, EIF2B1, EFCC1, ZNF446, HTR6, TNFAIP1, MAPKAPK5, ZNF536, HECTD4, BTN2A2, CD9, PPME1, MAP3K14,
MOSPD1, DNAI1, CCL4, JUP, TINF2, C1QL1, RAB4B, SYNPO, DLX5, ADAM23, FAM114A1, VAPB, TRIM45, ADAMTS13, SETBP1, NR4A3, KHDRBS3, WBP2, NCKAP1L, DUSP2, RAI2, ZIM2, SULF1, RGPD1, FAM90A1,
PLA2G15, OSBPL10, ADGRL3, IDH3B, MON1B, KIAA0319L, ENTPD1, PI4KA, GCM1, GNL1, TARS2, LRIG2, ANKRD28, ZMIZ1, G6PC2, ELMO1, PKDREJ, BNIP3, PXDC1, TM2D1, CALCOCO1, PPOX, DNAH7, KDM6B, MAF,
RING1, EIF3G, IFNG, WSB1, SDC4, GRM6, THBS3, CISH, RHEX, IDH3G, GPN2, PTGER2, ZNF133, MKS1, QSOX1, CACNA2D2, QTMAN, DYNC1I1, RTP4, F8, GNG4, HS3ST2, MCOLN1, ID2, GPATCH3,
GGA1, FURIN, TH, CYBC1, NXPH4, CHRM3, CYB5R3, ZNF337, CYFIP1, AGRP, UPK3A, MUC2, FGF14, RAP1GAP2, DUSP28, ADAM21, ST8SIA5, NAP1L3, NDUFS2, RPN2, FBLN2, MAGEL2, ABCA1, IL3RA, PLA2G6,
CIAO2B, FADD, CMKLR1, TMEM258, DNASE2B, ACP2, TBCC, INTS11, SHROOM2, FYN, YPEL5, ASIC2, CNGA1, SH3BP5, CADM1, PPP1R16B, CCDC25, TTI1, PSMB4, B3GAT1, TBX21, RNF31, VPS52, DUSP4, CHST1,
KIR3DL3, FHOD1, HDLBP, LUC7L, CCL3L3, FRY, UCP2, AICDA, ATOSB, FSTL4, HSPBAP1, TXNRD2, IL12B, KLHL21, MC2R, XPC, WFS1, BCL9, PTPRF, PECR, GRAMD1C, DNM3, MYO15A, TRIM62, TRAF4,
WDR5B, STAMBP, CACFD1, ARPC2, IL5, DACH1, COL9A2, SPHK2, DCTN1, SEMA6B, NAA60, IQSEC2, ZG16, NENF, HTR1F, RWDD2A, IGHMBP2, NPPA, REEP2, SYN2, HLA-C, ATPAF2, APOBR, GNGT2, SETD1A,
PCBP3, NMNAT2, GGA3, NECAP2, SDR39U1, APOL1, DNAH17, ZCCHC2, TYROBP, YEATS2, ACTN3, DENND4A, CDX2, DCTN6, ENAH, PMS2, ENTPD6, MED9, SERHL2, AMIGO2, GABARAPL1, EMC9, SRP54, CD101, PFN2,
TMC6, SNAP91, NAPSA, CHRM2, BCKDK, REM1, ZFYVE26, EXOC6B, EFNB1, ZNF248, TMPRSS5, BTG4, LOC100533997, IL9R, MKNK1, DNAI4, MXI1, NSFL1C, RANBP17, CXCR5, ST8SIA1, LMAN2L, PRH1-TAS2R14, TUBAL3, PIK3IP1,
BEX4, AFF2, UFC1, HTRA2, MAGED2, OTULINL, LDOC1, LIMD2, INHBB, FGF18, PHOX2B, GIT1, ELAVL4, SLC8A2, CABYR, PTPRE, IFIH1, WHRN, ATXN1, VPS45, PHAF1, SEC14L5, HLA-DRA, TCEAL1, EXOC7,
SIGLEC15, BTG1, IFT27, TRIM21, GSTM3, IRS2, SLC18A1, KLK1, CLUL1, ZNF75D, STX5, B3GALT4, LEFTY1, KRT12, NTAN1, KCNMA1, TIMP1, IP6K1, PTP4A3, SKIC2, IL11, PRKX, SLC1A1, SYP, PCDHA3,
GUK1, HAO1, CCR3, KLHL36, MMP3, MSI1, CHRNA10, SV2C, CHPF2, KAT2B, JMJD4, OR7A17, SBDS, KIR2DS2, SLC24A3, MYD88, DAPL1, RTN1, IL20RA, RHBDL1, GRIN2B, CDK5RAP1, S100G, GRIK4, NOPCHAP1,
BECN1

Decreased expression (466):
MSMO1, KIF14, CDK1, PCNA, CDC20, CCNA2, MAD2L1, ELOVL6, CCNB2, MCM6, MELK, KIF11, DCK, TTK, S100A8, ASPM, TOP2A, TM9SF3, DTL, HACD3, PLK1, DLGAP5, MCM10, POLE2, DEPDC1,
KIF20A, EXO1, BIRC5, NEK2, NCAPG2, ANXA3, CHEK1, RACGAP1, KIF23, CEP55, EZH2, PRC1, SPC25, KIF18A, ATAD2, CENPU, HMMR, OAT, RFC3, TRIP13, ABCE1, KIF4A, STMN1, GINS2, RRM1,
MTHFD1, LMNB1, TPX2, SMC4, MYC, DBF4, TMPO, CPAP, CDK2, DHFR, NUSAP1, MKI67, CDC45, PSMG1, FANCI, SHCBP1, MCM5, MRPS2, NCAPG, PBK, PARPBP, PAXIP1, DONSON, BIRC2, ALG9,
TIPIN, DLAT, PCLAF, SPAG5, CENPN, FXN, HJURP, DNAJC9, CDC6, CKS2, ERCC6L, XPOT, CKAP2, ZWINT, FOXM1, ECT2, RRM2, MCM4, CENPA, YAP1, ZWILCH, OIP5, TARS1, CDK4, CDKN3,
NDC1, G3BP1, TLCD3A, UNG, NDC80, EXOSC9, LBR, LANCL2, GUF1, SNRPA, TMEM38B, SEPHS1, GPHN, UCHL5, H2AZ1, SCD, CRTAP, IARS1, CENPM, INSIG1, NUS1, CDCA3, HNRNPF, PLK4, RXYLT1,
MCM7, TAF9B, HMGB2, NEIL3, ASF1B, PALS1, NQO2, EXOC5, CYP51A1, PLK2, FBXO5, EPRS1, RBBP4, KPNA3, BRCA1, PARP1, RMI1, SUPT16H, PRKDC, SPTLC1, FEN1, SUMF2, VRK1, WDHD1, UGGT1,
C1QBP, CDCA8, CHORDC1, UBE2C, HNRNPA2B1, NUP155, CCT6A, KPNA2, HSPD1, KIF15, POLR1F, AURKA, CCNB1, DDX10, EXOSC8, PDSS1, IDE, BICD2, ACSL1, RFC4, NUP54, MIS18A, SEH1L, NOC3L, SLC16A7,
GABPA, DDIT4, CHAF1B, CDC25C, HACD2, CHAF1A, CDC25B, TIMM9, DNA2, IPO5, HEATR1, EIF2S1, HMGCS1, ANP32E, LDHB, ZBTB35, CENPS-CORT, SKA1, GTSE1, VASH2, NOLC1, NSMAF, PRMT3, CHPT1, H1-10,
NPR2, MPZL1, POLA1, NCAPH, WDR43, B3GNT2, TMOD3, MRS2, KIF18B, SRSF3, LSM4, MICB, CDK7, OXCT1, FKBP14, SUZ12, PTTG1, MRPL3, FAM216A, MANEA, TXLNG, PTGES3, PPP6C, IPO7, BLMH,
CAND1, SPPL2A, TECR, COASY, CENPI, THOP1, UBE2J1, ECHDC1, RBBP8, DHCR7, CDK6, SH3D19, ZDHHC6, NPM1, NHERF1, DBR1, TACC3, FKBP5, CASP8AP2, ATP6V1D, GINS1, CAPRIN1, LSM2, NNT, ANKRD40,
NOL8, RAB33B, ORC6, SLC35F2, SLC27A2, CDH4, FIRRM, LARP4, SLC25A46, CORO1C, PALM2AKAP2, STIL, NUDT15, TSPAN3, HADH, AP1AR, DKK1, USP1, SHMT1, WAPL, YEATS4, BARD1, PMPCA, PTBP1, NUP160,
SET, API5, UGCG, FASTKD3, NUP205, NMD3, PRKAA1, CRLF3, MRPL34, CLIC4, TTC27, SYNCRIP, RPA3, NCAPD3, ITGAE, CDCA4, PIK3R4, KLHL7, SPDL1, CHUK, LOC128031832, MSH2, POLA2, SBNO1, LYRM2,
COQ3, PEBP1, PDS5A, THEM6, RFC5, ACSL3, NDUFAF4, RPIA, IMPA2, C1GALT1, SIGMAR1, SLC27A5, BAHCC1, BUB1, CCT5, PFAS, GTPBP8, TMEM123, IDI1, SCYL2, DAND5, HNRNPU, XPO1, HELLS, CLN6,
FDFT1, TIMCC, CEP76, PIMREG, ARMC1, ENOPH1, WDR76, PSPH, DCBLD2, RFC2, GMPS, CCNC, GEMIN4, BLM, RNF38, CPVL, RPP40, CBX3, HDDC2, HMGB1, MICA, PPID, TMEM267, KIF20B, MRPL35,
ERLIN1, MTHFD2, ENDOG, UTP20, WAC, SCML2, ECD, HAUS4, DNPH1, CCDC59, CENPF, DAZAP1, PSMD1, ANAPC10, RRP1B, CBR3, NME4, ENTR1, AGMAT, TMX1, SLC25A40, CHD1, POU2AF1, MSH6, ALG6,
HNRNPD, RDX, BOP1, ASB7, SRPK1, RBM14-RBM4, RPH3A, NSDHL, GCSH, SDHD, CEBPZ, CLPP, SP2, PCYOX1, ABHD17B, SMAGP, AK4, TMEM33, ARL5A, TMEM243, EGFR, MRPS33, AHCTF1, CDC23, PUS7L,
FAM20B, IGLL1, SLC35A5, TUBD1, CISD1, PAFAH1B3, TDP1, PTGES, GGH, ANKRD49, BCAP29, POLR3G, MAPK14, MTFR1, SEMA4D, CCNE2, COLGALT1, SRMS, GABPB1, PRUNE1, HDAC2, LTF, AASDHPPT, MAGT1, ALDH3A1,
JPT1, LARP1, PROS1, SMARCC1, AFG3L2, NEDD4, RANBP9, MRPL42, NAA15, NUP37, TK1, PRDX4, EXPH5, EMC8, CTPS2, CBFB, U2SURP, RAB27A, NEMP1, METTL16, SLC25A2, NUP88, GART, CSE1L, CHRNA5,
XPO4, WDR18, UBIAD1, TWSG1, PRMT5, CDC73, TOP2B, KDM1A, SRSF1, RAD51AP1, SLC7A1, CCT4, RPL35, BCLAF1, NUP98, LDLR

Gene list: CRCGN015_MCF10A_48H:C21
mitoxantrone 1.11 um perturbation at 48 h in MCF10A (Carcinogenome)
